Sox9 Stress-Responsive Vgf Tubular GSE153625 2
Mus musculus, Enrichr library RNAseq Automatic GEO Signatures Mouse

Study: GSE153625
Set type: genes differentially expressed between conditions of a GEO RNA-seq study

Up-regulated or higher (250):
Csf1, Apaf1, Slco2a1, Phlda3, Lce1g, Plat, Sertad1, 1700001F09Rik, Sfn, Dusp5, Nbl1, Vinac1, Tes, Praf2, Rbmyf9, Gprc5a, Kctd11, Jun, Ddit4l, Tnfrsf23, Oasl1, Mmp10, Sprr1a, Slc20a1, Tnfrsf12a,
Tlr2, Pea15a, Tnfaip3, Lce1d, Ccng1, Ptrh1, Lcn2, Klf6, Arg2, Serpinb2, Socs3, Smox, Pvr, Zfp385a, Scn1b, Lgals3bp, S100a6, Icam1, Osmr, Ctsd, Ccn1, Crct1, Akap12, Il36a, Ifngr1,
Gsta1, Pklr, Tubb2a, Abcb1b, Plac8, Tnfrsf10b, Tmsb10, Ppp1r15a, Nrcam, Fbxw9, Spp1, Slc12a4, Alox5, Slc25a24, Lif, Ptp4a1, Gm10375, Saa1, Enc1, Ier5, Sh3bgrl3, Cp, Ifi27l2b, Fgg, Hbegf,
Sbsn, Junb, Atg4a, Mab21l3, S100a11, Tsc22d1, Ercc1, Cd68, Aldh1a1, Gdf15, Litaf, Aaas, Havcr1, Nfkb2, Slc4a11, Eda2r, Ephx1, F2rl1, Tbc1d8, Cldn4, Ptp4a3, Myof, Scin, Areg, Gjb4,
Tuba1a, Xdh, Anxa3, Slc19a2, Shisa4, Ppl, Fat1, Lgals3, Tuba1b, Polk, Rras, Thyn1, Nek6, Arpc1b, Trp53inp1, Btg2, Cep85, Acat3, Ggta1, Cast, Il24, Serpine1, Lrrfip2, Tpm4, BC061237,
Cyp3a13, Gc, Inava, Cox6b2, Cdkn1a, Capg, Serpina7, Casp7, Nrg1, Actn1, Plk2, Sdc1, Plaur, Rap2b, Tinagl1, F3, Pdlim7, Rras2, Cxcl10, Zfp36l1, Zbtb38, S100a10, Dusp8, Fosl2, Gtse1,
Ifngr2, Srxn1, Aen, Flnc, Rin1, Ampd3, Sbno2, Ces2e, Lhfpl2, Txnrd1, Mapk6, Crip2, Fga, Carhsp1, Ctxn1, Pold4, Chrnb1, Lamc2, Smpdl3b, Serpine2, Mvp, Plp2, Lrg1, Ddias, Itga3,
Stat3, Tpm3, Egr1, Krt20, Sox9, Fosl1, Serpinb6a, Krt18, Phlda1, Zfp365, Pierce1, Bag2, Maff, Hspb1, Tgif1, Ifrd1, Smim3, Tnfrsf1a, Pmaip1, Slc16a1, Tmem43, Homer3, Btg1, Gml, Nppb,
Serpina10, Entpd1, Adm, Vcl, Vopp1, Edn1, Akr1b8, Arl4c, Serpinb9b, Il1rn, Slc66a3, Plin2, Tacstd2, Clu, 2200002D01Rik, Slc34a2, Sulf2, Birc3, Nptx2, Fblim1, Ddit3, Atf3, Hmga1, Cldn1, Bak1,
Inka2, Gm3486, Epha2, C3, Slc16a6, Adamts1, Cxcl17, Efhd2, Emp1, Anxa2, Golm1, Tmbim1, Prrg4, Rcan1, Rcn1, Vcam1, Vat1, Ddit4, Jpt2, Spcs3, Tubb6, Mdm2, B4galnt1, Cd44, Adam8

Down-regulated or lower (250):
Aadac, Abat, Abca13, Abcb8, Abhd14a, Abhd14b, Abhd3, Acat1, Acmsd, Acsm1, Acsm2, Acsm3, Acsm5, Acss1, Acss2, Acy3, Add3, Adhfe1, Ak4, Aldh3a2, Amacr, Ankib1, Ankrd13c, Apeh, Apom,
Aqp11, Arhgap24, Arhgef10l, Arl6ip1, Arsg, Asl, Aspdh, Ass1, Atg10, B3galnt1, B3gat2, Bcas3, Bcat2, Bco2, Bdh1, Bkgd, Bpnt1, Bsnd, C1qtnf3, C2cd2l, Ca14, Ca4, Calb1, Capn10, Ccdc6,
Ces1d, Ces1e, Cldn10, Clec2h, Cltrn, Cndp1, Cndp2, Coq8a, Coq9, Cpne4, Cpq, Csad, Ctdspl, Cyp2a5, Cyp2d26, Cyp2e1, Cyp2f2, Cyp4a12a, Cyp4b1, Cyp51, D3Ertd751e, Dbp, Dcaf8, Ddo, Dennd1a,
Dhfr, Dhtkd1, Dlec1, Dmtn, Dnajc12, Dnajc13, Dpep1, Dpp7, Dpyd, Dym, Egf, Egln1, Emx1, Evc, Exoc6, F13b, Faah, Fam151a, Fam20c, Fars2, Fmo2, Rufy3, Gabarapl1, Galnt11, Gas2,
Gatb, Gatm, Gcnt1, Glyat, Glyctk, Gnpda1, Gphn, Gpr137b, Grtp1, Gtf2i, Gys2, Hbb-bs, Hdac11, Herc4, Hibadh, Hook2, Hsd3b2, Hsd3b8, Hsd3b9, Idh2, Idi1, Ift122, Il11ra1, Inmt, Inpp5j,
Iqsec2, Isoc2a, Kap, Kcnj1, Kl, Kmo, L2hgdh, Lactb2, Lipa, Lman2l, Lpl, Lrrk2, Lzts3, Macrod2, Mapk8ip1, Mccc1, Mcrip2, Mgat3, Mims1, Miox, Mmut, Myo5a, Narf, Nat8f1, Nat8f3,
Ndrg2, Ndufs1, Nepn, Neu1, Nnt, Nox4, Nr1d1, Nxpe3, Oxct1, Pah, Papss2, Paqr7, Paqr9, Pcbd1, Pcca, Pcyt2, Pde4c, Pde6a, Pdp2, Pecr, Pfkm, Pfn3, Pgap6, Ggt1, Pla2g5,
Ppp1r1a, Prkcz, Prodh2, Proz, Pvalb, Pyroxd2, Rab11fip3, Rab3il1, Rmnd1, Rnf167, Sap30, Sardh, Scrn3, Sectm1b, Selenop, Sfxn5, Sirt3, Slc12a3, Slc16a2, Slc17a3, Slc18a1, Slc22a22, Slc22a28, Slc22a30, Slc22a5,
Slc22a6, Slc22a7, Slc22a8, Slc26a1, Slc2a4, Slc34a1, Slc34a3, Slc36a1, Slc46a3, Slc47a1, Slc67a1, Slc6a19, Slc6a20b, Slc7a13, Slc7a7, Slc9a8, Slc9d1, Slco1a6, Smpdl3a, Snx29, Snx8, Sod2, Spp2, St8sia1, Stk16,
Suclg2, Sugct, Sult1c2, Tbc1d13, Tcaim, Tcn2, Tln2, Tmem64, Tmem86a, Tnfaip8, Tpk1, Trappc9, Ubiad1, Ugt2b38, Ugt3a1, Ugt3a2, Vps8, Vwa1, Vwa8, Wdpcp, Wfdc15b, Wnk4, Wwox, Xylb, Xylt1
